Set: Benztropine (mesylate)_BT-474
Species: Homo sapiens
Database: Harmonizome dataset Tahoe Therapeutics Tahoe 100M Perturbation Atlas
Description: Benztropine (mesylate) perturbation in BT-474 cell line (Tahoe Therapeutics)
Set type: drug perturbation
Association: gene-drug perturbation associations by differential expression of gene following drug perturbation
Measurement: gene expression by RNA-seq

Increased expression (100):
- ERBB2 (erb-b2 receptor tyrosine kinase 2)
- FTH1 (ferritin heavy chain 1)
- TC2N (tandem C2 domains, nuclear)
- PABPC1 (poly(A) binding protein cytoplasmic 1)
- RNF19A (ring finger protein 19A, RBR E3 ubiquitin protein ligase)
- AHNAK (AHNAK nucleoprotein)
- EIF4G2 (eukaryotic translation initiation factor 4 gamma 2)
- MUC6 (mucin 6, oligomeric mucus/gel-forming (gene/pseudogene))
- VEGFA (vascular endothelial growth factor A)
- GPRC5A (G protein-coupled receptor class C group 5 member A)
- VMP1 (vacuole membrane protein 1)
- GRB7 (growth factor receptor bound protein 7)
- TMEM45B (transmembrane protein 45B)
- SERPINB4 (serpin family B member 4)
- RPS6KA3 (ribosomal protein S6 kinase A3)
- DSPP (dentin sialophosphoprotein)
- SRCIN1 (SRC kinase signaling inhibitor 1)
- CYP1B1 (cytochrome P450 family 1 subfamily B member 1)
- NCOA3 (nuclear receptor coactivator 3)
- HSPA8 (heat shock protein family A (Hsp70) member 8)
- HSP90AA1 (heat shock protein 90 alpha family class A member 1)
- APLP2 (amyloid beta precursor like protein 2)
- TMEM165 (transmembrane protein 165)
- SEMA3C (semaphorin 3C)
- TPM3 (tropomyosin 3)
- NAMPT (nicotinamide phosphoribosyltransferase)
- EEF2 (eukaryotic translation elongation factor 2)
- BIRC3 (baculoviral IAP repeat containing 3)
- ELL2 (elongation factor for RNA polymerase II 2)
- ANXA2 (annexin A2)
- PIK3R3 (phosphoinositide-3-kinase regulatory subunit 3)
- ERO1A (endoplasmic reticulum oxidoreductase 1 alpha)
- EGFR (epidermal growth factor receptor)
- P4HA1 (prolyl 4-hydroxylase subunit alpha 1)
- HIF1A (hypoxia inducible factor 1 subunit alpha)
- MAL2 (mal, T cell differentiation protein 2)
- ABHD17C (abhydrolase domain containing 17C, depalmitoylase)
- CDH15 (cadherin 15)
- TSC22D2 (TSC22 domain family member 2)
- GSE1 (Gse1 coiled-coil protein)
- KDM7A (lysine demethylase 7A)
- TOM1L1 (target of myb1 like 1 membrane trafficking protein)
- ZNF217 (zinc finger protein 217)
- KDM2A (lysine demethylase 2A)
- TPD52 (tumor protein D52)
- SERPINB3 (serpin family B member 3)
- PAWR (pro-apoptotic WT1 regulator)
- ITGA2 (integrin subunit alpha 2)
- NDRG1 (N-myc downstream regulated 1)
- EZR (ezrin)
- DOCK5 (dedicator of cytokinesis 5)
- ATXN1 (ataxin 1)
- SRRM2 (serine/arginine repetitive matrix 2)
- NIBAN2 (niban apoptosis regulator 2)
- TXNRD1 (thioredoxin reductase 1)
- TRIO (trio Rho guanine nucleotide exchange factor)
- NFKBIZ (NFKB inhibitor zeta)
- SF3B1 (splicing factor 3b subunit 1)
- NEDD9 (neural precursor cell expressed, developmentally down-regulated 9)
- SMYD3 (SET and MYND domain containing 3)
- DYNC1H1 (dynein cytoplasmic 1 heavy chain 1)
- FBXO32 (F-box protein 32)
- SHB (SH2 domain containing adaptor protein B)
- SET (SET nuclear proto-oncogene)
- PTEN (phosphatase and tensin homolog)
- HS6ST3 (heparan sulfate 6-O-sulfotransferase 3)
- ADARB1 (adenosine deaminase RNA specific B1)
- GSK3B (glycogen synthase kinase 3 beta)
- FOXO3 (forkhead box O3)
- TMC5 (transmembrane channel like 5)
- ATP2B1 (ATPase plasma membrane Ca2+ transporting 1)
- GPCPD1 (glycerophosphocholine phosphodiesterase 1)
- MYH9 (myosin heavy chain 9)
- BHLHE40 (basic helix-loop-helix family member e40)
- MYO1B (myosin IB)
- TRAPPC9 (trafficking protein particle complex subunit 9)
- PPP2R2A (protein phosphatase 2 regulatory subunit Balpha)
- SMAD3 (SMAD family member 3)
- CD9 (CD9 molecule)
- VAV3 (vav guanine nucleotide exchange factor 3)
- HSP90AB1 (heat shock protein 90 alpha family class B member 1)
- LRBA (LPS responsive beige-like anchor protein)
- HSPA9 (heat shock protein family A (Hsp70) member 9)
- MYOF (myoferlin)
- SHROOM3 (shroom family member 3)
- CD47 (CD47 molecule)
- ESYT2 (extended synaptotagmin 2)
- NFKBIA (NFKB inhibitor alpha)
- RTN4 (reticulon 4)
- MIDEAS (mitotic deacetylase associated SANT domain protein)
- ECE1 (endothelin converting enzyme 1)
- LRRFIP1 (LRR binding FLII interacting protein 1)
- CANX (calnexin)
- CCNL1 (cyclin L1)
- ABCC3 (ATP binding cassette subfamily C member 3)
- TOP6BL (TOP6B like initiator of meiotic double strand breaks)
- KIAA1217 (KIAA1217)
- PLEC (plectin)
- NUP58 (nucleoporin 58)
- WWC1 (WW and C2 domain containing 1)

Decreased expression (100):
RPL23, RPL19, PTMA, IFI6, RPL35A, CATSPERB, YWHAB, STAT1, TMSB10, RPL12, TPT1, CDK12, DNAH14, SP100, PARP14, RAB7A, RPL34, IFIH1, TRPC4AP, MYL12A, RPS24, PTK2, RPL9, ACTG1, VCP,
GAPDH, RPL26, SCD, PFDN4, PITPNC1, MYL12B, RPS19, DTNA, VCL, B2M, RPLP1, PRRC2C, CEP250, LMNA, RAD51B, EFNA5, HLA-B, TMSB4X, RPL27A, AGAP1, INTS6, RRBP1, INPP4B, IL1RAPL2, CLTC,
LARGE1, PLSCR1, GMDS, PATJ, RPL31, BZW1, IGFBP5, ASH1L, RPL37, PSMD3, LOC102724023, ZSWIM6, CCSER1, EIF2AK2, AEBP2, HSPA5, IFITM3, DDX5, HLA-C, TBL1XR1, RPL37A, CLIP1, RPL30, RABGAP1, RPS12,
EIF1, RNF213, HERC6, RPS29, ZNFX1, HNRNPC, RPS8, MMP24OS, LPP, SEMA4A, SMAD2, PTPRK, HNRNPH1, RPS15, CEACAM6, TUBB, TRA2A, RPL35, WSB1, MYO1D, CHCHD2, TMEM123, GNB1, GOLGB1, SOX4
